Organism: Homo sapiens
Source: Enrichr library LINCS L1000 Chem Pert
Set type: genes differentially expressed after treatment with a drug or compound
Resource: https://clue.io/

Up-regulated or higher (108):
ABR, ADA, ADAP1, ADCY9, ALOX5AP, ANKRD12, APEH, ARHGAP28, ASB8, ATP2C1, ATP6V0E1, BATF, BICD1, BLTP1, BNC2, BNIP3, BTF3P11, C5, CA12, CAPZA2, CBFA2T2, CBLL1, CCL17, CD81, CDC14B,
CHRDL1, CIZ1, CLCN7, CLEC16A, CLEC4A, CLN5, CLPX, CLTA, COA1, COL4A3, COPS8, CR2, CRISP1, CRTAP, CTSE, CXCL11, CYP2E1, DDR2, DECR2, DENR, DICER1, DLGAP1, DLGAP4, DSG2, EAPP,
EDA, ENPP1, EP400, GAS2, GNB5, GNL3L, GRIK1, HADHA, HDGFL3, HSP90B1, HSPH1, HUS1, IFT74, IFT81, IGHM, IL16, IL17RC, IL21R, INF2, ING1, JAG2, KAT8, KATNA1, KCNQ1, KLHL20,
KLHL9, LAMB4, LDB1, LHX1, MELK, MYO1F, NAXD, NOTCH1, NQO2, NRG1, PLXDC1, PLXNA1, PPP1R14B, PRKCI, PTK2B, RBCK1, REEP4, RELB, RFPL2, RFX1, RGS5, RPL18, RREB1, SATB1, SPP1,
SRC, TADA3, TBC1D1, TRIM13, ULK2, XK, YME1L1, ZNF586

Down-regulated or lower (56):
ABCA5, ADAM20, ADCY2, ARG2, ASF1A, ATG9A, AURKA, BEND5, BTC, CADM3, CD8B, CDK1, CHMP3, CREBZF, CTBP2, DKC1, DRAP1, DYSF, EEF1G, EIF4ENIF1, ENO1, EPB41L2, EVA1B, FCGR2C, FOS,
FPGS, GATA2, HLA-DOA, IGFBP1, KRT31, LINC01565, LOC1720, LOC220594, LPGAT1, POLR1HASP, PYGL, SCP2, SH3BP5, TACC2, TARBP1, ZNF783, ZNF79, ZNF821, ZNF839, ZNF84, ZNHIT1, ZNHIT2, ZNHIT3, ZNHIT6, ZP2,
ZPBP, ZRSR2, ZSCAN12, ZSCAN16, ZYX, ZZEF1

Set: CPC005 HCC515 6H-thioridazine hydrochloride-10.0
